# BRD-K01436366_XMD-1150_MDAMB231_3_h_1.11_um

Organism: Homo sapiens
Source: Harmonizome dataset LINCS L1000 CMAP Signatures of Differentially Expressed Genes for Small Molecules
Set type: small molecule perturbation
Association: gene-small molecule associations by differential expression of gene following small molecule perturbation
Measurement: gene expression by L1000 assay

Increased expression (23):
1060P11.3, ABCC5, CA2, CCL20, CDKN1A, CEMIP, DDX3Y, EGR1, FGFR4, GSTT1, IKZF1, IL1R2, INSIG1, PLCB4, PPP1R3C, PTPRE, RGS2, SDC2, SGK1, SLC38A1, THAP11, TOB1, ZNF331

Decreased expression (43):
- NRG1 (neuregulin 1)
- COL4A2 (collagen type IV alpha 2 chain)
- TGM2 (transglutaminase 2)
- TCN1 (transcobalamin 1)
- CCND2 (cyclin D2)
- PTGDS (prostaglandin D2 synthase)
- ETS1 (ETS proto-oncogene 1, transcription factor)
- LDHB (lactate dehydrogenase B)
- ALDH1A1 (aldehyde dehydrogenase 1 family member A1)
- SETBP1 (SET binding protein 1)
- SLC16A5 (solute carrier family 16 member 5)
- GBP1 (guanylate binding protein 1)
- TM4SF1 (transmembrane 4 L six family member 1)
- IFI16 (interferon gamma inducible protein 16)
- GJA1 (gap junction protein alpha 1)
- GLI2 (GLI family zinc finger 2)
- KRT19 (keratin 19)
- ABLIM1 (actin binding LIM protein 1)
- BMP4 (bone morphogenetic protein 4)
- ROR1 (ROR family WNT receptor 1)
- EGFR (epidermal growth factor receptor)
- E2F2 (E2F transcription factor 2)
- PTCH1 (patched 1)
- MUC1 (mucin 1, cell surface associated)
- DCN (decorin)
- NAV3 (neuron navigator 3)
- RHOF (ras homolog family member F, filopodia associated)
- LTF (lactotransferrin)
- KRT7 (keratin 7)
- PTN (pleiotrophin)
- SCNN1A (sodium channel epithelial 1 subunit alpha)
- TACSTD2 (tumor associated calcium signal transducer 2)
- IGF1 (insulin like growth factor 1)
- FRZB (frizzled related protein)
- SFRP1 (secreted frizzled related protein 1)
- ZNF185 (zinc finger protein 185 with LIM domain)
- TRIP6 (thyroid hormone receptor interactor 6)
- ADRB2 (adrenoceptor beta 2)
- CD24 (CD24 molecule)
- ARHGDIB (Rho GDP dissociation inhibitor beta)
- EPHA3 (EPH receptor A3)
- BEX1 (brain expressed X-linked 1)
- SCGB2A2 (secretoglobin family 2A member 2)
